Silenced gene: ZNF256
Species: Homo sapiens
Database: CM4AI KOLF21J CRISPRi Gene Perturbation Atlas, Harmonizome

Up-regulated genes (231):
ZNF705A, ERBB4, MTPAP, LECT2, CHTF8, IL12A, SSR2, ZSCAN31, PCDHA13, CLCNKA, SUN3, RELN, SYNE3, MRRF, CROCC2, HSD11B1, SGPP2, CASP5, FLT3LG, FMO1, LRRK2, FXYD3, CSF3R, MEOX1, S100G,
DNAJB13, SHISA9, ITGA8, ZC2HC1B, ENKUR, P3R3URF, CABP4, PAM16, EPO, MAGI2, TMEM179, S100A2, CD163, HCRTR2, SLC38A3, PCDHGA3, C1QTNF9, PKP1, EMILIN2, OR2AG1, AHSG, ALLC, SUPT6H, MESP1, TEX48,
FBXO39, CIST1, PHOX2A, OR52K2, TIGD2, SCN3B, SSMEM1, ITGAM, NKX3-1, PLA2G4D, TRIM15, CFAP126, MEIS1, FAM186B, TMPRSS15, PCDHB11, AOC1, CCDC177, IGFBP7, PIGZ, CELF3, GJD3, FCRLB, MBOAT4, PCDHGB6,
MRC1, TCOF1, NUP205, SRL, LTBP2, CCDC9B, BCAN, CRYL1, PANO1, LY96, ITGAD, PNLDC1, IFIT1B, ACTL10, DBX2, PTGER1, CD200R1, LMNTD1, FNDC1, LZTS2, TMPRSS6, AMER3, OR8D1, PDC, CHRDL2,
AGTR1, NDNF, E2F3, GJB1, COL15A1, OR4D1, MYH3, REELD1, CFAP74, HEATR9, H1-6, EIF2S3B, RAD21L1, GOLGA8M, GPR149, ACOT1, VXN, ATOH8, FAM3D, LMO1, LRRC66, FDX2, FECH, FETUB, POU2AF1,
PCDHA5, SYCP2, ADIRF, CGA, FPR3, PTGDR2, CFP, SLC39A12, VSX2, HIGD1C, SAP30, RTN4RL1, MUSK, DCLK3, COL26A1, B3GNT8, CD300A, NRSN1, RAB36, ULK2, APP, PLAAT5, PRDM1, CBLN3, SLC22A7,
TNFRSF18, NCBP2L, B4GALNT1, LOC122526780, LOC122539214, CD27, SERPINB2, CLEC4C, HTR3D, APOBEC3C, CCL27, SPATS1, CEACAM20, RNF130, C10orf105, OR1L8, GDF6, LAPTM5, GDNF, BAIAP2L1, FRAS1, PAMR1, COL17A1, TREH, CD37,
RS1, XPO1, ACVRL1, PRSS41, LY86, TTLL4, CDH9, GREM1, PTX3, DLGAP4, TMEM31, IAPP, SRRD, XCL2, SYNPO2L, POTEJ, BRDT, MANSC1, FER1L6, TMIGD2, PTPRG, MAP3K7CL, GTF2F1, IDI2, TPPP,
PCDHGA12, PNMA8B, SP6, TMEM275, OXGR1, TM4SF20, SLC22A25, SOX14, BMP8B, CCR4, RANBP3L, RHAG, SPRY4, HASPIN, RAB40A, SLC23A3, TP53I11, SLC35A1, GALP, SEPTIN12, PRSS36, FGR, TTLL9, MMRN1, ASIC4,
IGSF6, MAGED4, DFFA, CLCF1, PLA2G2D, SLC60A2
